Organism: Homo sapiens
Source: Enrichr library L1000 Kinase and GPCR Perturbations
Set type: genes differentially expressed after knockdown, knockout, mutation or overexpression of the named gene
Resource: https://clue.io/

Up-regulated or higher (300):
AAMP, ABCA4, ACE, ACTG1, ADAM29, ADAMTS12, ADAMTS13, ADARB2, ADRB3, AFF1, AGFG2, AIPL1, AJAP1, AKIRIN2-AS1, ALDOA, ARL2BP, ARL4D, ARSF, ASCL3, ATG14, ATP6V1D, AVPR2, BBS9, BCL7A, BOK,
BORCS8, BTNL2, BTRC, C14ORF56, CACNA1I, CAMK1G, CAMKV, CASP10, CCDC7, CCDC87, CCL24, CCZ1, CDC42, CDIP1, CDKN2A-AS1, CDX1, CES2, CFAP74, CHD5, CHMP3, CHRND, CHRNE, CHRNG, CHST5, CLCNKB,
CLDN17, CMKLR2, COX6C, CRCP, CRYBG2, CSNK1E, CTAGE1, CTC1, CTF1, CTIF, CYLD, CYP27A1, CYTH1, DCLK2, DCTN1, DIPK2B, DLGAP2, DNAJC28, DNM2, DRD2, E2F4, EEF1B2, EFCC1, EFNB3, EIF2S2,
EIF3F, EMX1, EPHA5, EPM2A, F2RL2, FAM204A, FAM32A, FFAR3, FKBP8, FKBPL, FLJ20712, FN3K, FUT2, FUT6, GABRQ, GABRR2, GAGE1, GAPDH, GAS8-AS1, GBX1, GCK, GGPS1, GH2, GHITM, GNAT2,
GNB3, GPR6, GPR63, GRIN1, GRIN2B, GSK3A, GTF3C5, GTPBP1, H3C12, HCN4, HCRTR2, HDLBP, HECA, HMHB1, HNF1A, HNF4A, HPS1, HPS6, HR44, HTR1A, HTR4, ICOSLG, IFNA10, IFNA16, IFNA7,
IGHG1, IL12RB1, IL23A, IL3, IL9R, INE1, INKA2, ITPK1, JPH2, KCNA10, KCNH1, KCNJ14, KDELR3, KIAA0319, KIAA0509, KLHL29, KLHL35, KLK13, KRT19P2, KRT32, KRTAP2-4, KXD1, L3MBTL1, LCMT2, LDLRAD4,
LINC00652, LINC02249, LMAN1L, LOC100130354, LOC100287483, LOC100505870, LOC100506571, LOC399904, LOC400084, LOC729164, LOC79015, LRTM1, LYZL6, MAP1A, MAP2K7, MC3R, MED25, MED4, MIP, MMS19, MPP3, MS4A5, MSC, MT4, MTMR8,
MUC3A, MYO15A, MYT1L, NDUFAF5, NECAB2, NEU2, NIPAL3, NOS1, NOX3, NPFFR1, NR6A1, NUP214, NXF2, OBSCN, OCLM, OR12D2, OR1F1, OR2F1, OR2H1, OR3A1, OR6A2, OR7C1, OR7C2, OSGIN1, P2RY4,
PACC1, PAX7, PCDH11X, PDE6B, PDGFB, PDYN, PEX16, PGPEP1, PITX3, PKDREJ, PLEKHM1, PMFBP1, PPIP5K1, PRDM11, PRPF18, PSG11, PTGER3, RAB40AL, RAB6B, RAD52, RALGAPB, RAPGEF1, RBMY2FP, REEP2, RGSL1,
RHD, RHPN1-AS1, RNF185, RPL10, RPL12, RPL14, RPL17, RPL29, RPS14, RPS3A, RPS5, RRAGB, RRH, SARDH, SCN3B, SFMBT1, SGCD, SIGLEC6, SIRT4, SLC24A2, SLC2A4, SLC48A1, SLC4A5, SLC5A7, SLC6A2,
SLC7A4, SMIM2, SNX3, SPIN2A, SRC, SRY, SSTR3, SUGP1, SYT12, TACR2, TAS2R14, TAS2R16, TAS2R3, TAS2R7, TAX1BP1, TBL1Y, TBX4, TCF20, TET3, THRB, TMEM151B, TNFRSF13B, TNFSF18, TPT1, TRPV5,
TUBA1B, UBE2D4, UBXN1, ULBP1, ULK4, VAC14, VCX2, VENTX, VENTXP1, WAPL, WDTC1, WIZ, WNT6, WRNIP1, WSCD2, YWHAH-AS1, YY1, ZFP2, ZFR2, ZIM2, ZNF154, ZNF189, ZNF506, ZNF79, ZSCAN26

Down-regulated or lower (300):
CDKL2 KIF24 UGGT1 MGC13053 GOLIM4 KCNV2 TMEM209 ING1 SAFB IFNA5 TBC1D2B LOC51145 ZNF473 ZNF710 KIAA0087 QSER1 EWSR1 TMC7 NPHP1 TRPC5 NRF1 LCAT GDNF RAN ZNF224
RPS4Y1 CPNE3 GRAP UCP3 LGALS14 LOC100127886 ADGB ID2B ANKRD36BP2 CLCA3P SNW1 CHD1L UBE2D2 CCDC33 IFNA1 DHX34 CERNA1 DCAF1 GPD2 USP49 TYRO3 SLC6A6 SMARCA5 ACTB PYGO1
NRDE2 DGKE SMG7-AS1 KLRC4 LRIT1 AZGP1P1 NOAZFP PTTG2 FCGR1A NUP160 CMKLR1 TTTY2 PLK4 DTX3 PPARA ZNF234 EXO5 LOC1720 NKX6-1 GPR39 CASD1 E2F8 HS3ST3B1 HOXA2 LPAL2
MAP3K9 CCDC134 MYO7A MBOAT7 NT5M HNRNPA2B1 KNL1 MAP2K6 LMTK2 LOC100505960 CREBZF GARNL3 ZSCAN12 H3C3 PPEF2 KRT84 RARS2 DSTYK EXOSC1 CMA1 NR2E3 LINS1 CDY1 SMAD9 ITGB1BP1
WNT3 JPT2 ZNF639 IFNA8 ZNF221 UNC93A MMP16 HNRNPA3P1 IRF3 RAD21L1 FLJ21369 ZNF480 TBX1 DENND4B GRIN2D RGP1 CDC42EP4 CHRNA5 CROCCP3 SFRP5 GNAT3 BRDT FHOD1 PKNOX1 MATR3
BTC OPRM1 ZNF355P CCDC144A POU4F3 CDC25C HNRNPU PRPSAP2 ZBTB7C PPIA CCAR2 KCNH6 HTR7P1 KRTAP4-7 POU6F2 ABCC8 CPLX2 SCTR CT62 CDK2 IL18RAP LOC100294145 DPY19L1 HS6ST1 MAP3K6
NR5A2 CFAP46 SNIP1 CFAP43 H2BC11 BUB1 PPY2P RPH3AL DMC1 SLC4A10 NCKIPSD LOC100131298 ATP2B3 ZBTB33 YY2 GIPR ONECUT1 LBX1 GPR135 THAP9 FKRP NUP188 LCOR AURKA ANKMY1
ABCD2 PRKAA2 HSP90AA1 BPNT1 THOC5 GPR85 LOC646934 DNAI1 ILF3 CCNE2 PIGC ARHGAP28 EXOC6B DDR1-DT OR7E87P OR2J2 CADM4 CHRNB4 RXRB SPACA1 GP5 CYSLTR1 C3orf36 OTULINL LINC00588
MTMR7 DNAI2 FAM13C ADAM3A PRKCG SOX30 ADRA1A PCM1 AVIL DHPS NPHP4 PGRMC1 RPL8 MROH9 YTHDC2 MUL1 PTPRS MED6 NRP1 MORC1 SVEP1 SLC19A1 ZNF674 TMED1 PREX2
LAMB4 CCDC88C FGF8 XYLB NIN HLA-DRB4 TUBGCP5 RAB9BP1 LINC00837 H4C13 BPESC1 ITGB1 GTPBP10 PRPF31 MAGIX KPNA5 FBXO4 NRIP2 TEF TCP10L3 TLX2 DHX9 COA1 ZNF80 ELAC1
PCSK6 ADAMTS20 HDAC6 GLRA3 RPS6 CSPP1 FAM224A ZNF157 CAT ORC5 ADAMTSL2 PRRG2 OCM2 IL1RAPL1 RIF1 OR2B6 RPS20 TOP3A STAMBPL1 HYDIN TEX12 QPCTL TTC22 HEXA-AS1 CCDC57
PAQR5 OR7E24 GORASP1 GCNT4 OPA3 NAG18 FLT3LG ZNF197 CYTH3 VHL GABRA3 MGAT3 ZNF407 CNOT4 TNP2 GTSE1 RBBP9 HOXD9 SLC25A42 ZNF41 TMCO1 PCDHB17P PPIAL4A NUP88 PIGO

Gene set: EIF2AK2 knockdown 96h PC3
